Organism: Homo sapiens
Source: Enrichr library L1000 Kinase and GPCR Perturbations
Set type: genes differentially expressed after knockdown, knockout, mutation or overexpression of the named gene
Resource: https://clue.io/

Up-regulated or higher (300):
MAP3K3, XRCC3, ZZEF1, DEPDC5, CFAP46, RNLS, ADAMTS9, FAM153A, FAM182B, NPHS2, SYT12, ZCWPW1, TWF1, LUZP1, RAX, HNRNPR, GCGR, DGCR5, WHRN, SART3, ENTPD7, DOP1B, IQSEC3, GOLGA6A, SLC35D1,
EPX, TRPV4, ELAC2, MIP, PALMD, EIF5B, TSPYL2, NPY4R, MORF4L1, TOR1A, GCM1, NUP188, MTFR1, AREG, CCNJL, WRNIP1, CFAP70, LITAF, SAG, LY6E, TMEM209, OR1D2, ASF1B, FCAR, BCL2L14,
EDN2, NEU2, ZNF512B, AKAP8L, KCNJ5, GH2, HS3ST1, GBX1, RFX7, H2BC12L, PCDH11Y, KIF3A, SLITRK5, EXOSC1, ADAMTS12, LIPA, SEMA6A, FLJ11710, GABARAPL3, ZNF3, ETAA1, TSNAXIP1, SAFB2, CDC27, MKKS,
TRAM1, CSE1L, ZNF44, YY2, RIMS2, FLJ11292, TMED5, IL3RA, CCDC144A, SLC22A7, VEZT, TNKS2, CMKLR2, SUPT5H, NDUFB8, THPO, CNOT4, ITM2A, DGCR6L, TCFL5, TRIM14, DEFA6, MRPL46, TNFRSF10D, CACNB4,
SLC67A1-AS, PPP1R10, KEAP1, CDK13, RFC1, AIRIM, MUC7, OR1F2P, PROZ, RNF17, IGSF9B, SLC39A9, KIR2DS4, B3GNT3, GLMN, ZNF804A, LOC100288594, ZNF280B, C3orf36, RPUSD2, CDC40, TAS2R13, PGLYRP1, SLFN12, EPS15L1,
GPRIN2, TMEM186, PTCD3, DENND3, NRG2, KANSL3, ANGPT2, ORM1, SDHAF1, WFDC8, MYL12B, GRIN2C, ADTRP, BUB1B, RAP1GAP, SAMD9, ZNF609, DYM, KIF25-AS1, FAM182A, MEP1B, SMG9, MNT, NUFIP1, RECQL5,
SLC24A1, CALCOCO2, TAF1, NUP98, RAP2A, KCNJ13, SPIN2A, BRINP2, SP110, PDCD6, LAMA1, PIK3C3, MBD5, IKZF1, MOCOS, ETV3, IL12B, ZFP36L2, CYP2W1, CBX4, RPA2, NPHP1, ANGPTL8, OR11A1, CCZ1,
MICOS10P1, EIF2AK2, TNR, NALF2, CCDC85C, CAMK1G, TGFBR1, JAG1, ANKRD11, SMR3A, FBXO11, ZER1, PYY, SCN11A, CEP135, PDCD1, ELAVL3, DAGLA, EXOSC10, SLC1A6, BTRC, SERTAD3, SRRT, CNTNAP1, NR6A1,
FBXL15, TMCC2, TF, TMEM144, GABBR2, CSNK1D, SPACA1, MADD, GALR3, FANCI, KLF17P1, GPR135, ZSWIM1, APOL2, ADAR, YIPF3, CD247, GTPBP1, PIK3R3, SLC9A5, RAD51D, OCLM, ZCCHC10, GIMAP4, RBFOX2,
RPL7, ZNF224, QKI, ZCCHC8, PHEX, NR5A1, POLR2J4, UTP6, BTN3A1, GPR157, EXTL3, UNG, OR3A3, BCLAF1, PLCH2, FGF12, NUBPL, CDT1, CCT8, KRT35, TEX12, ANKS1B, POLG, ERAP1, TYMS,
SELL, GTPBP4, WAC, CHERP, C5, RFXAP, SLC4A5, GIT2, SSX3, TBC1D13, PAPPA2, TNXB, WNT8B, DNTTIP2, UMPS, LRRC8D, LCP2, ISCU, FBXW10B, HERC5, NDOR1, MCFD2, RNF25, C2orf72, WRAP73,
IFNA6, RUNDC3A, MAPK4, HSD3B1, CEBPE, IFITM3, MR1, ADRA2C, RNF40, HOXA1, WDR73, SHFL, CD72, TERT, MATN3, MUM1, C9ORF38, SHARPIN, ZNF207, CEND1, LRRC19, SPAG11A, ZNF79, DNAH6, FAM120C

Down-regulated or lower (300):
AADAC, ABCC9, ABI1, ACOXL, ACTG1, ACTR1B, ADAMTS3, ADRA1B, ANKEF1, ANKRD13C-DT, ANTKMT, APOBEC1, APOBEC3F, APOC4, AQP6, ARHGAP17, ARHGEF10L, ARHGEF26, ARL6IP4, ARMC9, ARMCX6, ASAP3, ASB13, ASMTL, ATP2C1,
ATP6V1F, AVPR2, AZGP1P1, BLVRA, BMP6, BTF3P11, C1orf216, CA5BP1, CABP5, CACNB3, CACNG4, CAPG, CAPN5, CCAR2, CCDC28B, CCDC70, CDH20, CELA2B, CEMIP2, CENPI, CEP43, CFL1, CHI3L2, CLIP4, CLN5,
COL8A1, COMT, COQ3, CRYGC, CSN1S1, CSN2, CSNK2A1, CSPG4, CSTF2, CSTPP1, CTPS2, CYP2A7P1, CYTH3, DALRD3, DCP2, DDAH2, DDX41, DDX47, DGKQ, DHRS12, DNAJC6, DOCK1, DOT1L, DPY19L1, DPY19L1P1,
DRD3, DYNLL1, DYNLT1, EAF2, EDN3, EGF, EIF1B, EIF4E2, ELF5, EMC1, ENSA, ERG28, ETV2, EXOSC9, FAAP100, FAM66D, FBXL8, FER1L4, FGF22, FGF3, FGF6, FGF8, FHL3, FIS1, FLG,
GABRG3, GEMIN2, GID8, GOLGA8H, GRB7, GRIK1, GRM7, GUCA1A, H6PD, HDAC3, HERC3, HIPK3, HJURP, HLCS, HMG20B, HNF1A, HOXD12, HSPA8, HTR3B, ICA1, ID2, IER3, IFT54, IKZF3, IL21,
IL9, INSRR, INTS1, ITGB1, JPT2, KBTBD11, KCNJ1, KCNK13, KIAA1549L, KIF18A, KIF3C, KMT5A, KPNA1, KRT3, KRT83, KRT84, LALBA, LBR, LBX1, LCN1, LDLR, LIMD1, LINC01963, LMTK2, LMX1B,
LOC220077, LOXL1, LRP8, LRRC20, LRRC8E, LRRN2, MAK, MAP4, MAPKAPK5-AS1, MAT2A, MEA1, MEFV, MGST3, MLEC, MLLT1, MLYCD, MMP3, MOS, MRPL33, MRPL4, MSN, MTMR3, MYL9, MYO5A, NAA15,
NACA, NAT10, NCKIPSD, NDUFB7, NECAB3, NKX2-5, NKX6-1, NPPB, NPPC, NRAP, NSL1, NUBP2, OAZ2, OGG1, PACS1, PCBD1, PDAP1, PDLIM5, PIGQ, PLCH1, PLN, PLPP1, PMS2P2, POU2F3, PPY,
PRCP, PRKN, PRM2, PRO2012, PRORP, PRPS1, PSG1, PSG7, PSMD8, PSMD9, PTPN21, PYGL, QRICH1, RAB3B, RABL3, RAI2, RAP2B, RBBP4, RBM38, RBM42, RBMS2, RER1, RFNG, RGS10, RHBDL1,
RHBG, RHOF, RNF10, RPH3AL, RPL19, RPL24, RPL32, RPL41, RPS12, RPS18, RPS20, RPS23, RPS27, RPS3A, RPS6KA4, S100A7, SAMD4A, SCNN1D, SEMA6D, SHMT1, SLC25A15, SLC25A16, SLC30A4, SLC35B1, SLC35F2,
SLC67A2, SLC6A13, SLC75A1, SMAP1, SNRPB2, SPATA31C2, SRPK1, SS18L2, ST20, STAMBPL1, STK16, STX12, STYK1, SYDE1, TAAR3P, TACC1, TADA3, TCP1, TEX41, TINAGL1, TLCD3A, TMCO1, TMED7, TMEM151B, TMPRSS2,
TNNI3, TOMM22, TPM1, TRAK1, TREH, TRMT5, TRPM3, TSC22D2, TSR3, TTLL1, TXNRD2, UCN, UGT2B4, UQCR10, URB2, UXS1, VIP, VPS9D1, VSIG10, ZFHX4, ZFP36L1, ZNF205, ZNF35, ZNF41, ZNF783

Set: EMR1 knockdown 96h HA1E
